CENPE
Homo sapiens, Harmonizome dataset LINCS L1000 CMAP CRISPR Knockout Consensus Signatures

centromere protein E, 312kDa. Centrosome-associated protein E (CENPE) is a kinesin-like motor protein that accumulates in the G2 phase of the cell cycle. Unlike other centrosome-associated proteins, it is not present during interphase and first appears at the centromere region of chromosomes during prometaphase. This protein is required for stable spindle microtubule capture at kinetochores which is a necessary step in chromosome alignment during prometaphase. This protein also couples chromosome position to microtubule depolymerizing activity. Alternative splicing results in multiple transcript variants encoding distinct protein isoforms. [provided by RefSeq, Nov 2014] (NCBI Entrez Gene Database, 1062)

Link: https://ncbi.nlm.nih.gov/gene/1062
Set type: gene perturbation
Association: gene-gene associations by differential expression of gene A following perturbation of gene B
Measurement: gene expression by L1000 assay

Increased expression (250):
RGCC, ADO, EGR2, ARL4A, SORL1, CD52, TOX3, KRT18, TMSB15A, MSMB, CTSZ, NACC2, CHST15, PODXL, CD14, ADGRF5, ACTA2, ENC1, MAP7, MICAL2, ANOS1, RAB40B, TGM2, SGMS1, C5AR1,
VWF, ADAM10, ANO1, BMP4, EHF, F5, RC3H2, GDE1, PEA15, GAPDH, AREG, ZKSCAN1, COL15A1, AKR1C2, STAT3, SULF1, TCTA, MIR22HG, TIMP3, EFNA1, SLC7A7, CD9, RNPS1, TMEM135, ITGA6,
DAZAP2, FIS1, ALDH1A3, RIN2, GASK1B, NELL1, S100P, FN1, CSRP3, SC5D, PRKCZ, FTH1, TMPRSS2, NR2F1, EPCAM, MAGEB2, CTTN, CLEC7A, CDA, CD93, SH3BP4, NKX3-1, COL4A3, RAPGEF5, MUC4,
IFI27, S100A4, PLBD1, FBLN5, SERTAD2, DEFB1, RNF130, GIMAP4, MYO1D, TMC5, CLU, LDLRAD4, CPD, SOX4, CEACAM6, PDZD2, ZDHHC11, KLK6, USP7, ELF5, PLPPR1, EPAS1, TIGAR, FLT1, COL4A5,
ARPP19, APLP2, POMZP3, HIC2, FABP4, BRD2, CP, SHTN1, COBL, EIF2S3, MAOB, ANXA3, STXBP2, SERPINB9, CLDND1, KRAS, CAV2, NQO2, ZNF395, NXN, LTBP2, POSTN, ZCCHC2, SIK1, CDC42,
KIF5B, RAD23B, FOXC1, PHYH, DHRS3, SIRT3, CCR1, CAMK2N1, ADAM9, SNX13, AGR2, DYNLT1, EXPH5, LIMCH1, RHOA, GIMAP6, COL4A6, CXCL13, SERINC5, MUC5B, PHLDA1, GSN, ALDH1A1, TARBP1, MYO5C,
TRAM1, ALDH5A1, A2M, SLC44A4, NOX4, MALL, VAMP3, BHLHE41, TACSTD2, BPIFA1, SFTPB, ITGAM, MET, WASL, HMGB3, CDH5, EDNRA, GNA11, IGSF6, SNX1, CHKA, ID2, ASRGL1, H2AZ2, SCARB2,
MARCHF1, INHBA, ALDH7A1, TMEM204, TMEM258, VCAN, ATP6V1G1, NFKBIA, NFIB, HIP1, HECA, KDR, TRIM14, HK3, GRK2, BCAS1, RBM3, ZFYVE16, SAV1, TCF7L2, CLEC4A, TMCC1, KIAA0040, EXOC5, HOXB6,
SAC3D1, OLR1, MCL1, ERG, SGPP1, BIK, CAPRIN1, IFNGR1, CRISP3, PAEP, TBC1D8, ZNF12, NEAT1, GLUD2, TNFAIP3, KHNYN, TPD52L2, HBB, LEPROT, CRTC3, NCF2, MAF, REL, GNS, FOLR1,
NCOA3, TIMP1, POLR2J, CD55, PCTP, YIPF5, SHB, PDE4B, EGFL6, ULK2, OAS3, MSR1, DOCK9, SMARCD3, C1QA, MYRF, BTBD3, HNMT, IQCK, ESM1, CD151, DDHD2, PDP1, SHANK2, CLDN10

Decreased expression (250):
HSPB1, CXCL12, TNC, TFF1, BEX1, CENPE, FCGBP, COL6A2, MT1G, NRCAM, TFPI2, GATM, CXCL14, MEN1, TIMM22, MT1F, DNAJA3, GRIA2, IGFBP5, CLTB, ARMCX1, PLS3, CRABP1, TCN1, MT1H,
MKNK1, CXCL6, COL6A1, PITX3, LORICRIN, PLOD2, OPHN1, CLEC2B, NEFM, IGFBP4, MAB21L2, CA12, KRT2, UCHL1, MBOAT7, CD320, XBP1, TUBB2B, AQP3, SCD5, NPY1R, BMP2, AKR1B10, NTS, OLFM4,
GBE1, VCAM1, TMEM164, NMB, REG1A, RND3, GATA3, CTSG, RGS4, LYZ, SLC39A14, PCSK2, HSPB8, ANK2, APMAP, CLIP3, BCHE, TCTN2, MT1X, MT1HL1, DOK5, DST, CST7, ESR1, SHOX2,
P3H2, MXRA8, ACADVL, KCNJ16, DCT, KRT1, OLFML3, SCUBE2, C14orf132, PYGB, RNF167, JCHAIN, PLTP, PRUNE2, SYBU, NIBAN1, UCP2, CCN3, SNAP25, SLC7A1, SRPX, PDLIM4, SLC5A6, GPNMB, PMEL,
GUCY2C, CLCA1, CTSE, LGALS4, RAB21, SPINK4, RAB13, MT1E, GLDC, GJA1, HAL, DENND2D, CDH2, FKBP4, MARCKS, SERPINB4, GSTM3, MS4A1, SEZ6L2, PRAME, CHRNA3, LXN, GPRASP1, DSG1, CALML3,
SELENOP, KRT15, MINK1, ATP1A1, SCAND1, SLC43A3, ADD3, LRRC17, SV2A, SFRP1, SMAGP, DEFA5, L1CAM, DES, TMEM45A, ROBO1, ARNT2, SORBS3, TFF3, CD40, P4HB, OBSL1, CHGA, TFPI, FGFR1,
PRSS3, DIRAS3, RCL1, BASP1, SPART, TM4SF4, MIA, PLEK, STEAP1B, DNASE1L3, PLK1, ABCA8, RGL2, MT2A, EMX2, PDZRN3, ATP2B1, ACSBG1, TECR, HAND2-AS1, ADAMTS1, TRIM28, LRP4, GAS1, MT1M,
SRGN, SNX11, SDC1, CDH17, TXNDC9, MCCC2, RCAN1, KLK5, SCGB1D2, REG3A, CEP15, SLC35G2, ZNF552, FST, CFI, QDPR, CYP4F3, HSPA2, FAM162A, HPGD, GNG12, WDR6, KRT10, PPP1R1A, CD74,
BAMBI, VPREB3, PPIF, NAT1, CDH6, NSG1, CXCL8, TAC1, PHF1, SOCS2, PF4, IFI16, SLC75A1, LYVE1, MATN2, PKP1, HOMER2, LAMC1, ERP29, AACS, RANGAP1, FLT3, HACL2, ADCY2, SRM,
GPM6B, KRT81, ALPL, TTC39A, NR1I2, IGFBP2, SHCBP1, LCE2B, INSM1, S100A7, VGF, KRT20, REG1B, PPP1R3C, MUC2, TSPOAP1, ENTPD6, POPDC3, TOX, CLINT1, MX2, PEBP1, FSD1, SERPINB2, GPAA1
